# CPC007 PC3 24H-k784-3131-10.0

Organism: Homo sapiens
Source: Enrichr library LINCS L1000 Chem Pert
Set type: genes differentially expressed after treatment with a drug or compound
Resource: https://clue.io/

Up-regulated or higher (78):
- PKP3 (plakophilin 3)
- RBM15B (RNA binding motif protein 15B)
- HTR5A (5-hydroxytryptamine receptor 5A)
- TATDN2 (TatD DNase domain containing 2)
- PAX4 (paired box 4)
- TCF12 (transcription factor 12)
- ISYNA1 (inositol-3-phosphate synthase 1)
- FH (fumarate hydratase)
- CALU (calumenin)
- NOX4 (NADPH oxidase 4)
- CYP2R1 (cytochrome P450 family 2 subfamily R member 1)
- BEX4 (brain expressed X-linked 4)
- NRL (neural retina leucine zipper)
- THY1 (Thy-1 cell surface antigen)
- DDX18 (DEAD-box helicase 18)
- JUN (Jun proto-oncogene, AP-1 transcription factor subunit)
- CDHR1 (cadherin related family member 1)
- AMZ2 (archaelysin family metallopeptidase 2)
- UBAP2L (ubiquitin associated protein 2 like)
- UNC93B1 (unc-93B1 regulator of TLR signaling)
- PLSCR2 (phospholipid scramblase 2)
- SLC29A1 (solute carrier family 29 member 1 (Augustine blood group))
- ATXN10 (ataxin 10)
- PTK2B (protein tyrosine kinase 2 beta)
- TANC2 (tetratricopeptide repeat, ankyrin repeat and coiled-coil containing 2)
- RFX1 (regulatory factor X1)
- IDUA (alpha-L-iduronidase)
- TAF4 (TATA-box binding protein associated factor 4)
- ADH5 (alcohol dehydrogenase 5 (class III), chi polypeptide)
- UBQLN2 (ubiquilin 2)
- ALDH1L1 (aldehyde dehydrogenase 1 family member L1)
- DNAI2 (dynein axonemal intermediate chain 2)
- ASCC1 (activating signal cointegrator 1 complex subunit 1)
- SNCA (synuclein alpha)
- GPR65 (G protein-coupled receptor 65)
- MELK (maternal embryonic leucine zipper kinase)
- HRH3 (histamine receptor H3)
- IRS4 (insulin receptor substrate 4)
- NPM1 (nucleophosmin 1)
- TALDO1 (transaldolase 1)
- ARID1A (AT-rich interaction domain 1A)
- NR4A1 (nuclear receptor subfamily 4 group A member 1)
- ANP32A (acidic nuclear phosphoprotein 32 family member A)
- AMT (aminomethyltransferase)
- L1CAM (L1 cell adhesion molecule)
- ANKRD17 (ankyrin repeat domain 17)
- APOE (apolipoprotein E)
- ERG (ETS transcription factor ERG)
- PRKD3 (protein kinase D3)
- CD164 (CD164 molecule)
- AURKB (aurora kinase B)
- HNRNPA3 (heterogeneous nuclear ribonucleoprotein A3)
- COL1A2 (collagen type I alpha 2 chain)
- CCL25 (C-C motif chemokine ligand 25)
- ERLIN1 (ER lipid raft associated 1)
- CCND1 (cyclin D1)
- HSPH1 (heat shock protein family H (Hsp110) member 1)
- ATP9B (ATPase phospholipid transporting 9B)
- CLEC16A (C-type lectin domain containing 16A)
- CAV2 (caveolin 2)
- GALR2 (galanin receptor 2)
- GLRA3 (glycine receptor alpha 3)
- ZSCAN32 (zinc finger and SCAN domain containing 32)
- TBC1D1 (TBC1 domain family member 1)
- PLCE1 (phospholipase C epsilon 1)
- SMC1A (structural maintenance of chromosomes 1A)
- DCAF10 (DDB1 and CUL4 associated factor 10)
- ITPR2 (inositol 1,4,5-trisphosphate receptor type 2)
- TAF1D (TATA-box binding protein associated factor, RNA polymerase I subunit D)
- CYP2W1 (cytochrome P450 family 2 subfamily W member 1)
- STXBP2 (syntaxin binding protein 2)
- ARIH2 (ariadne RBR E3 ubiquitin protein ligase 2)
- APOBEC3G (apolipoprotein B mRNA editing enzyme catalytic subunit 3G)
- A4GALT (alpha 1,4-galactosyltransferase (P1PK blood group))
- SYTL2 (synaptotagmin like 2)
- KIF2C (kinesin family member 2C)
- LOXL1 (lysyl oxidase like 1)
- DENND5B (DENN domain containing 5B)

Down-regulated or lower (193):
ABCC1, ABCD1, ACAA2, ACSBG1, ACTB, ACTR5, ADAM17, ADAM5, ADAR, ADM, AFF1, AHCYL2, AIMP2, AKT1, AKT3, AKTIP, ALDH3B1, ALDH7A1, ALDH9A1, ALDOA, ALG12, ALPL, AMACR, AMH, ANAPC5,
ANK2, ANKRD27, ANKRD36BP2, ANPEP, APAF1, APPBP2, AQP1, ARHGAP25, ARHGDIB, ARID5B, ARL3, ARTN, ASB1, ASIC2, ATF5, ATP5MG, ATP5MJ, ATP6V1D, AURKA, B3GALT2, BHLHE40, BIN3-IT1, BLNK, BLOC1S1, BTN3A1,
C2CD2, CACNB1, CACYBP, CALM1, CALM3, CALR, CAMK1G, CAMLG, CAPN3, CAPNS1, CAPRIN1, CAPZA1, CCL5, CD24, CD47, CD84, CD86, CDKL5, CDKN2D, CENPA, CENPM, CEP85, CES3, CHIC2, CHRNG,
CIAO3, CLEC1B, CLN3, CLPP, CNOT7, CNTLN, COG7, COL5A1, COPE, COPZ1, COPZ2, CPNE6, CROCCP3, CRYBB1, CTNNA1, CTSE, DAAM2, DAXX, DBP, DDOST, DDR1, DEGS1, DLEC1, DNAH3, DNAH6,
DNPH1, DSP, DUSP3, EED, EID1, EPHA3, EPHB1, ESRRA, ETF1, EVA1B, EXOSC2, FBRS, FERMT2, FEV, FGFR2, FIS1, FLAD1, FRAT1, FRAT2, FUT9, FYN, GAB2, GABBR1, GATA3, GFI1B,
GMIP, GNB3, GNPAT, GORASP2, GPATCH3, GPLD1, GPR161, GRK3, GUCY1A2, H2BC5, H4C4, HCN2, HESX1, HLA-DMA, HMGCS1, HNF4A, IDH3G, IGFALS, IL1R1, JMJD6, KAZN, KIFBP, KPNA6, KYAT3, LBR,
LHCGR, LINC01565, LPCAT4, LSR, MAP3K12, MAPKAPK2, METRN, MRPS16, MYL9, NNT, NR1H2, NUMA1, NUP133, OPLAH, OXCT1, POP4, PPIL2, PSME1, PSME2, PTK2, PTPRC, RAB27A, RETREG2, RRN3, SACK1E,
SATB1, SHC1, SLC37A4, SLC5A6, SPAG7, STAT5B, SUGCT, TFDP1, TIMM17B, TMCO1, TPD52L2, TRAPPC6A, TRIM2, VAMP3, WASF3, ZC2HC1C, ZDHHC6, ZNF451
